Experiment: IRF4 KD HUMAN GSE22036 CREEDSID GENE 2601 UP
Species: Homo sapiens
Database: ChEA3 benchmark signatures
Content: genes that go up after a single transcription factor is knocked out, knocked down or overexpressed (GEO study)

Genes (369):
UQCRFS1 ATP5MK PSMA3 DPYSL2 CHST2 TXN TNFRSF9 ALDH9A1 TMED2 GADD45B IFITM3 PTP4A2 LINC00158 DDX60 BATF3 MSN MLLT11 HLA-C H3P6 HLA-G RBM17 ODC1 PSMD3 SMS TSPAN33
FTH1P5 UFD1 SERTAD2 CCL4 SERPINA1 PSME2 CCND2 ZWINT HMGCS1 XAF1 NFKBIA PSMB3 TNFSF4 ATP6V0D1 CD83 G0S2 GLRX LAP3 ISG15 SELENOS CD81 COXFA4 NEDD1 RNF115 RPS6KC1
PTP4A3 CLIC1 HMGN3 NEDD8 BZW1 PSAT1 TRMT5 SAMD9L H2AZ1 RRAGA YARS2 ETS1 ARPC2 AKIP1 ATP1B3 MT2A RAP1A CDC123 PPP1R15B ATP5MF PSMA2 CALM2 RRAS2 SAP18 PSMB10
IFI6 EFNB2 TUBB4B HMGN1 LTA DAD1 TNFRSF18 TMBIM6 CSF2 NOP10 DYNLT1 EIF1 OAS1 COX6C SPCS1 MIR155HG SLC7A5 MGLL CHN1 SLC71A1 LAMTOR1 TMEM263 RAP1B SAR1A ISOC1
PSMA4 TFRC COX7B PDCD10 MRFAP1 CXXC5 STAT1 SOCS2 SNRPF DEK PRDX1 DNTTIP2 MAD2L1 MIR1244-3 IFI44L IFI44 CSF2RB GBP1 GARS1 TYK2 DNAJA1 ATOX1 RCN1 H3-3B PTMA
EPSTI1 GTF2B PLAAT4 PNPT1 PDIA4 UBB ZNG1A HSD17B10 NOP14 WARS1 PSMC5 TMEM123 TMX1 IFIH1 CTSC CUTA MT1E ATP5F1B ZC3HAV1 TNFSF10 UBE2M MELK KRT10 ATP5MG DUSP2
GNG10 MCUB ZDHHC6 EGR2 IRF1 ARL8B NARS1 IFIT1 CFAP20 NMI NDUFC2 PMAIP1 TUBA1C RAN ASF1A CRELD2 STAT3 CFLAR RCC2 CD58 IRF9 TSPO SMIM15 CKS1B GBP3
GCH1 TNF IFI35 SNHG19 IFI16 MRPL32 IER3 CD55 PKM EXTL2 BCAS2 SNHG15 FEM1C HNRNPAB SCD PSMB8 GTF3C6 SRSF2 ARF4 TUBB3 HLA-F RPS27L PSME1 CKS2 PLSCR1
LGALS3 IDO1 HLA-B HLA-A RPL7L1 TDP2 JUNB IER5 EIF4A3 GPANK1 RGS1 HMGB2 MRPL15 TAF7 LMNA ICAM1 BASP1 ERH DDX21 BATF MT-CO2 CD82 SNRPD3 CCL3 EIF5A
RPN2 PPA1 IFITM1 SRP14 IFNG PSMA6 RGS16 POLR2L IFIT3 OASL JUN ACAT2 NACA4P EED PARP9 PPP1CC FAM89B S100A4 COL4A1 IFIT2 CXCL10 IER2 MT1X SLC38A2 SETP4
DHRS7B NDUFAB1 COL4A2 SPPL2A TUBA1B EEF1A1P9 SUCO BAZ1A CXCL11 UAP1 SLIRP RRM2 RPSA ITM2B BST2 BIRC2 CFH ILF2 DTX3L STARD7 ROBO1 CD86 EIF5 EIF2B1 RAB1A
COX6A1 RGS2 MAT2A YWHAQ CSK CD47 UBE2S BTN3A2 S100A11 PLS3 MKNK2 GSTP1 PPIF HMGN2 UBP1 NDUFC1 HHIP PSMA5 MFAP1 PSMB9 CAPZA1 CTSH HLA-E JTB LSM1
ISG20 LYSMD2 IFI30 ADAR TM9SF2 ADGRE5 CDIPT MRPL18 BCL2A1 HES4 NPTN UBE2L6 PPP1R18 BIRC3 PRDX4 TRIAP1 COMMD8 PSMA7 MCOLN2 STARD4 FSCN1 HLA-J YME1L1 NFKBIZ AP2M1
PTGER4 MTCH1 DBI TAP1 VOPP1 ACTB CDKN1A FTH1 CCT7 TMCO1 GPX1 AIM2 RASSF4 ZMPSTE24 IL10RA KPNA2 MYB CAP1 PSMB4 ARPC1A TUBB6 DDX1 CHCHD1 CCL5 H2BC12
GDI2 KARS1 MAPK6 GNG5 CSAG3 CHMP5 TRIM22 ATP6V0B RPS19 HSD11B1 B4GALT5 CMTM6 HMGCR SLC25A46 TMSB10 SDC4 IFITM2 ARL6IP1 UBC
